Organism: Homo sapiens
Source: CM4AI KOLF21J CRISPRi Gene Perturbation Atlas, Harmonizome

Up-regulated genes (204):
ABCD2, ACTG2, ALDH3B1, ALOX15, ALOX5, ANO3, ARL4C, ARMC12, ASB9, ASXL1, AXDND1, BAHCC1, BDKRB2, BGN, BHLHA9, BIRC7, BTN1A1, BTNL8, BZW2, C11orf16, C19orf67, C3orf22, CABP4, CARD18, CAV2,
CCDC9B, CCNE2, CD68, CELA3B, CETP, CHAT, CHCHD4, CHRNA10, CLDN34, CLIC3, CNIH4, CNR2, COL4A1, COPB1, CRHBP, CSNK2A1, CSNK2A2IP, CTAGE4, CXCL14, CXCR6, DDHD2, DHRS9, DMBX1, DNAJC5G, DOK6,
DSPP, DYDC1, EEF1A1, EFCAB3, EFHC1, EGR2, EHBP1, EIF2D, EPB41L2, EVPLL, EXOC5, F7, FABP9, FAM209B, FGFBP1, FITM1, FNDC1, FOXD4L5, GABARAP, GATA6, GBP6, GJA5, GLT1D1, GLUD2, GNGT2,
GOLGA6B, GPHB5, GRM6, GSTT2, GXYLT1, H4C13, HDHD2, HPS3, HRH1, IL12RB1, IL7, IMPG1, ISL2, KCNA6, KCNV1, KLHL6, KLK12, KRT222, LAMB4, LDLRAD4, LGALS12, LIPH, LOC112694756, LPA, LRRC74A,
LSM3, MAJIN, MAP1LC3C, MDFIC2, MKLN1, MLLT11, MUC7, MYADML2, MYMK, MYO1G, MYOC, NANOS3, NAV3, NDP, NHLRC4, NIM1K, NPAS4, NTRK3, NWD2, ODAPH, OR1B1, OR52A1, OR52A5, OR52K1, OR56B1,
OR6C68, OR8D4, OVOL1, PAX5, PCDHA3, PDGFC, PDP1, PECAM1, PEMT, PGR, PI15, PIEZO2, PLAAT4, PLEKHG7, PLVAP, POLR3D, PPP4R3B, PPP6R1, PRELID1, PRR23A, PRR27, PTH1R, PTP4A1, PTPN22, REV3L,
RFX3, RHOD, RNF227, RORC, RPL12, RPL7, RPL8, RPP25, RPS12, RPS16, RTL5, SCNN1D, SEL1L2, SELPLG, SESN1, SLC26A1, SLC67A2, SLC6A1, SLC7A5, SLC8A2, SMC1A, SMIM45, SNRPE, SPAM1, SPEGNB,
SPMAP2, SPMIP11, SPMIP3, SST, ST8SIA4, STMND1, STRC, STRN, STX5, TARM1, TBC1D10C, TBX10, TEKTL1, TGFBI, TM4SF4, TMEM147, TMEM204, TMEM215, TMEM88, TMIGD2, TRIM31, TSPAN19, UBA7, VPS26C, VSIG10L2,
VWC2, ZNF584, ZNF688, ZNF700

Silenced gene: QRSL1
